Organism: Homo sapiens
Source: Harmonizome dataset LINCS L1000 CMAP Chemical Perturbation Consensus Signatures
Set type: small molecule perturbation
Association: gene-small molecule associations by differential expression of gene following small molecule perturbation
Measurement: gene expression by L1000 assay

Increased expression (282):
ZNF639, RPL23AP7, ACOX3, QTMAN, SEC61A2, DCAF17, TMEM267, ZNF197, RABEPK, C9orf40, PAPPA2, ZFX, FERRY3, SUB1, MATN3, PJA1, MSANTD2, SOCS5, PPP3CC, IL26, EXOG, NXPE3, GUF1, ANAPC13, HK2,
GPR65, MAP4K3, CYP7A1, CEP290, SLC30A10, INTS3, ATF1, SAMD4A, TRPC1, GRWD1, APOBEC3B, KRT10, ERCC8, MEOX2, UPK3A, ATP6V0A2, RPS27A, ZNF493, ZCCHC4, DTWD1, ABCA11P, PTER, BAG5, ZNF202, CRIP1,
BMP2, MAP3K8, COX11, HEATR3, COX6A1, ZSCAN5A, GPN1, RAB20, POP5, ZNF518A, RFTN1, SLC25A12, NUDT4, BRIX1, FZD1, DENND5A, GOLT1B, RABGAP1L, ARHGAP12, EIF4E, FAM204A, PSPH, COX17, C3orf52, HERC3,
MED27, ZNF410, SNX24, ZNF292, RLIG1, ZNF468, UGGT2, EMC8, APC, GP5, LYPD3, DHRS7B, SMC5, MTERF1, CD177, KLF12, PALS1, SALL1, CENPQ, ZNF236, RNASEH2B, LARS2, MCF2L2, GLMN, RRP15,
KPNA5, TRAPPC2L, GRSF1, PLEKHA5, STRN3, SEC22A, MRPL36, OMD, SNRPB, ZNF423, DGKI, NDUFB1, EMC6, HDDC2, LAIR2, EGOT, BMI1, CPLX2, CCL11, MAGI2, USP46, ICAM2, INPP4A, GLRX5, CEP83,
NRAS, KIN, TTC27, BMP2K, KRT37, ADRA2A, SMIM7, SNHG20, ZNF37BP, NEK4, GPR85, GLRX2, RAB40A, SNCAIP, TTC33, UBE2N, YRDC, RP2, PHYH, FZD5, B3GALNT1, MED13L, PPP3CA, TZMP1, NDUFAF4,
ZNF484, EIF2B1, CYP24A1, NABP1, CLEC4A, TIMM8A, THNSL1, SAXO6, ANO10, APPL1, GALNT1, MRPL46, NACA2, JUN, SUV39H2, ADAMTS5, ATP5MJ, DSC2, PFDN1, SEPHS1, LPAR1, ARL1, TIPIN, NPAS3, WDR48,
DSE, RFC5, MTAP, HIKESHI, ZNF143, CGRRF1, CMC2, NIN, CCNE2, P2RY14, ATG101, TAS2R9, FUBP3, POLR2G, NOC3L, RALGAPB, ZNF107, SLC25A37, DCK, C12orf43, ZNF189, GCFC2, GPN3, DRC8, SNX16,
TBCE, TCTA, MED21, CRY1, EPS15L1, DYNC2LI1, TSEN2, E2F6, ZNF45, TMEM38B, RAB33B, PARG, C10orf88, ANKRD1, ZNF234, HDAC4, MEF2A, ZNF140, GLT8D1, CCN3, RPL26, H2AJ, CPLANE1, STX12, EEF1E1,
ADGRL4, RAP2A, SPATS2, OTULINL, RNGTT, RETN, RPS14P3, BDKRB1, MPG, ADPRM, SNRPD2, ADGRA3, ACTR8, STAM, EFCAB11, RBL1, RPP40, STXBP2, PIGH, MINDY3, COQ2, KERA, APOO, PRPS1, ZNF184,
CEP43, ATOX1, SENP7, RMI1, SETMAR, GIN1, EPM2A, WIPF1, AGTPBP1, UBE2K, RCOR3, RAB23, EXTL2, EXD2, PRPF18, TRDMT1, AMD1, TFB2M, PGGT1B, BANK1, CENPI, PDE4D, PAK1IP1, COX16, ATF2,
IL1RAPL1, MBD5, TMED2, GPR32, POLR3F, ACADM, RPL9

Decreased expression (296):
CEP250, SEC62, NCR2, API5, SDC3, RAD54L2, AMHR2, CLEC4M, PEX2, ILKAP, DRC4, PODNL1, TNK2, PRODH, KIFC1, EFHD1, PROP1, DNAH6, DCAF15, FCN3, PPIG, CAMKV, SART1, MAN2B1, CD4,
IK, SLC26A6, CTSD, INPPL1, PRSS21, EIF4G1, INTS1, ZIM2, SSTR4, TROAP, SUPT5H, SYT13, LIG1, HSF1, RDH16, GLS2, CKAP5, HSPB3, MXD3, PCDHA3, PRKACA, CCT8, ERBB3, EPHB4, CCNP,
CC2D1A, CPNE7, CLK2, BLMH, CBS, BRD7, ITIH4, DCAF7, C8B, NXPH3, DHX9, TAPT1, HIPK2, GSTA3, MEGF6, RECQL4, CD81, SNED1, SCUBE3, MAP4K1, HSP90B2P, CACNB1, DAPP1, PSMD1, LRTM1,
PZP, DOK2, PRR11, PRRC2A, C6, SPMAP2, PRR36, BLTP2, CACNG4, ITGB5, PKMYT1, TPR, PA2G4, SRRM2, IGSF3, HAO1, FAM153A, IL23A, ENGASE, TCOF1, PRAMEF11, HABP2, ARHGAP45, CENPF, SLC13A4,
DENND1C, KCNE2, APOF, ABCA7, ADAM11, MARCO, LRRFIP1, PPIL2, CYP2D7, SMARCD2, ASF1B, GNB3, ANKMY1, SNRPA, SLC6A16, PON1, SIGLEC9, EDC4, BMX, PPP6R1, RNPEPL1, SIRT6, CLEC1B, FBXL6, SSTR3,
CYB5R3, ZNF281, ZNF3, ADGRL1, TPP1, SBNO2, FSHR, ZNF160, MICAL3, NUP214, HCFC1, OR2C1, SREBF1, CELSR1, P2RX7, CETP, PIK3C2B, LENEP, PRR14, RPS6KA6, LIMS2, CBX1, GMIP, DNAI1, AVPR1B,
GRPR, OAZ2, ARFGAP3, LDB1, IGFBP5, SMCP, NBR1, FBXO41, LUZP4, EPHB3, ZNF611, PLEKHA6, JAK3, PIK3R5, VPS39, PLXND1, GDF3, NUDC, STK25, PTPN6, TRIM26, PRG3, CDC25B, PLXNB2, LMBR1L,
GAS8-AS1, ARHGEF1, BRD4, SF3B2, AAAS, PHKA2, SEC14L1, LMTK2, THRB, ITGA10, SREBF2, FGF23, CELF1, APOD, SMARCB1, ANK3, HTATSF1, FLOT2, DGKZ, NAGK, ERN1, CHD4, KIAA0040, KCNJ10, RHOG,
BMPR2, MED1, SGK2, KATNIP, PGPEP1, GUSB, SLC25A22, CELSR2, STX16, LPAL2, DIPK2B, ASCL3, INA, TRMT2A, FETUB, MGLL, AMBRA1, COLEC11, TNNI3, CABIN1, AEBP1, NR1I3, RASL10A, PUM1, DOC2B,
TYK2, FCN2, ESPL1, MAP3K11, BMS1, HNRNPA0, GPR107, OR10J1, PNPLA6, TUB, REEP2, CHRM4, SLC35E2B, UBXN7, HAUS2, PYGB, SMARCA5, FOXL2, CUL9, UPB1, HK3, SFTPC, KRTAP5-8, PAX7, PRORP,
TRIM31, TNPO3, MGP, BTBD18, EVX1, GPC1, TAOK1, ARTN, BCHE, RAD23A, FBXW12, PLCB2, ZNF638, SUPT6H, TEDC2, SH2B2, ADAM20, AP5Z1, DOHH, TMEM132A, PRDM12, CYP2C19, CYP1A2, EIF4A2, PLEKHA8P1,
HTR1B, CGREF1, GRIN2A, METTL13, GFRA4, PFKFB4, IFNA21, TMED9, SDCBP, ZNF408, PRPF8, PI4KA, SLC22A1, CLDN17, ACTN4, CCT3, E4F1, ANKZF1, BMERB1, DDX25, EXT1

Set: BRD-K83297764
